Gene set: CPC012 A549 6H-mls-0435555.0001-10.0
Species: Homo sapiens
Database: Enrichr library LINCS L1000 Chem Pert
Set type: genes differentially expressed after treatment with a drug or compound
Resource: https://clue.io/

Up-regulated or higher (76):
ADH5, AGO2, AKR1B1, ARHGAP28, ARHGAP33, ARHGAP35, ATP1A1, ATP2B1, ATP6V0A1, ATXN10, BTBD2, C11orf71, CCL25, CCND2, CEP72, CEP76, CHRNA3, CLCNKB, CLDN7, COPS7A, COQ8A, CPD, DPF2, DTNA, EMC7,
EN1, EXT1, FBXL12, FOXC2, FTSJ1, GINS3, GOSR1, GTF2H2B, HAVCR1, HEMK1, HSPG2, HSPH1, HTR5A, HUNK, HUS1, IFT122, IGHM, ITGA4, ITGBL1, JPT2, KAT8, MAP2K2, MAP7D1, MCTP1, MEIS3P1,
MELK, MT1G, MTMR7, MVB12B, NBR1, NCR3, NOS3, NPAS1, NPAS2, PAX4, PHGDH, PHKB, PLCE1, PPFIBP2, QKI, RTN3, TAF4, TAF6, TARBP1, TCP10L3, TJAP1, TRIM13, WASHC3, ZNF586, ZNF821,
ZWILCH

Down-regulated or lower (38):
ABHD2 ABHD5 ADCK2 AICDA ARTN ASGR2 ASS1 B3GALT1 BIN1 BLNK CACNB1 CASKIN2 CASP10 CASP2 CCL19 CD81 CDC42BPA CDKN1C CENPM CHKB CLN3 CTNND1 DNPH1 DSP ELK4
ERG FAM50A FEV FKBP4 GP2 HADHB KNOP1 LINC00472 MAMLD1 NMT1 NOLC1 PPIE SLITRK2
